LJP006 BT20 24H-geldanamycin-0.04
Homo sapiens, Enrichr library LINCS L1000 Chem Pert

Set type: genes differentially expressed after treatment with a drug or compound
Resource: https://clue.io/

Up-regulated or higher (66):
- ACSL1 (acyl-CoA synthetase long chain family member 1)
- AFF1 (ALF transcription elongation factor 1)
- APOD (apolipoprotein D)
- ARFGEF1 (ARF guanine nucleotide exchange factor 1)
- ATP1B1 (ATPase Na+/K+ transporting subunit beta 1)
- B3GNT1
- BAG3 (BAG cochaperone 3)
- BAX (BCL2 associated X, apoptosis regulator)
- BEX3 (brain expressed X-linked 3)
- BHMT2 (betaine--homocysteine S-methyltransferase 2)
- BPGM (bisphosphoglycerate mutase)
- C1QA (complement C1q A chain)
- C1QB (complement C1q B chain)
- CA12 (carbonic anhydrase 12)
- CBLB (Cbl proto-oncogene B)
- COL3A1 (collagen type III alpha 1 chain)
- COPA (coat protein complex I subunit alpha)
- CRYAB (crystallin alpha B)
- CTR9 (CTR9 component of Paf1/RNA polymerase II complex)
- DCN (decorin)
- DEFB1 (defensin beta 1)
- DNAJB1 (DnaJ heat shock protein family (Hsp40) member B1)
- DNAJB6 (DnaJ heat shock protein family (Hsp40) member B6)
- ENO2 (enolase 2)
- ENPP2 (ectonucleotide pyrophosphatase/phosphodiesterase 2)
- FXR1 (FMR1 autosomal homolog 1)
- GABARAPL1 (GABA type A receptor associated protein like 1)
- GALNT11 (polypeptide N-acetylgalactosaminyltransferase 11)
- GLUL (glutamate-ammonia ligase)
- HMGB2 (high mobility group box 2)
- HSP90B1 (heat shock protein 90 beta family member 1)
- HSPA6 (heat shock protein family A (Hsp70) member 6)
- HSPA8 (heat shock protein family A (Hsp70) member 8)
- HSPD1 (heat shock protein family D (Hsp60) member 1)
- INPP1 (inositol polyphosphate-1-phosphatase)
- ISLR (immunoglobulin superfamily containing leucine rich repeat)
- JMJD6 (jumonji domain containing 6, arginine demethylase and lysine hydroxylase)
- KIF3B (kinesin family member 3B)
- LAMB1 (laminin subunit beta 1)
- LRP12 (LDL receptor related protein 12)
- LSM5 (LSM5 homolog, U6 small nuclear RNA and mRNA degradation associated)
- MAGED2 (MAGE family member D2)
- MARCHF8 (membrane associated ring-CH-type finger 8)
- MB (myoglobin)
- MFAP5 (microfibril associated protein 5)
- MME (membrane metalloendopeptidase)
- NPTX2 (neuronal pentraxin 2)
- OLFML3 (olfactomedin like 3)
- PEG3 (paternally expressed 3)
- POPDC3 (popeye domain cAMP effector 3)
- PRKAR2B (protein kinase cAMP-dependent type II regulatory subunit beta)
- PTX3 (pentraxin 3)
- RIOK3 (RIO kinase 3)
- SLC2A3 (solute carrier family 2 member 3)
- SLC39A6 (solute carrier family 39 member 6)
- SOD2 (superoxide dismutase 2)
- STOM (stomatin)
- TARP (TCR gamma alternate reading frame protein)
- TBC1D9 (TBC1 domain family member 9)
- TCN1 (transcobalamin 1)
- TIMP3 (TIMP metallopeptidase inhibitor 3)
- TSC22D3 (TSC22 domain family member 3)
- TWF1 (twinfilin actin binding protein 1)
- TWIST1 (twist family bHLH transcription factor 1)
- TXNIP (thioredoxin interacting protein)
- ZNF304 (zinc finger protein 304)

Down-regulated or lower (51):
- AMDHD2 (amidohydrolase domain containing 2)
- ANXA3 (annexin A3)
- CAB39 (calcium binding protein 39)
- CCN1 (cellular communication network factor 1)
- CDC25A (cell division cycle 25A)
- CDC45 (cell division cycle 45)
- CDKN2A (cyclin dependent kinase inhibitor 2A)
- CLIC3 (CLIC family member 3)
- CSRP1 (cysteine and glycine rich protein 1)
- DERA (deoxyribose-phosphate aldolase)
- DHFR (dihydrofolate reductase)
- DKK3 (dickkopf Wnt signaling pathway inhibitor 3)
- DLX2 (distal-less homeobox 2)
- DMD (dystrophin)
- EIF5 (eukaryotic translation initiation factor 5)
- F3 (coagulation factor III, tissue factor)
- FOSL1 (FOS like 1, AP-1 transcription factor subunit)
- GADD45A (growth arrest and DNA damage inducible alpha)
- GFOD1 (Gfo/Idh/MocA-like oxidoreductase domain containing 1)
- GINS2 (GINS complex subunit 2)
- HLF (HLF transcription factor, PAR bZIP family member)
- HOPX (HOP homeobox)
- ID1 (inhibitor of DNA binding 1)
- ID3 (inhibitor of DNA binding 3)
- IER3 (immediate early response 3)
- JAG1 (jagged canonical Notch ligand 1)
- JCHAIN (joining chain of multimeric IgA and IgM)
- JUN (Jun proto-oncogene, AP-1 transcription factor subunit)
- KIAA0485
- MACF1 (microtubule actin crosslinking factor 1)
- MARCKSL1 (MARCKS like 1)
- NR2F1 (nuclear receptor subfamily 2 group F member 1)
- PHLDA1 (pleckstrin homology like domain family A member 1)
- PLCB3 (phospholipase C beta 3)
- PLN (phospholamban)
- PNP (purine nucleoside phosphorylase)
- POLE2 (DNA polymerase epsilon 2, accessory subunit)
- RPS11 (ribosomal protein S11)
- RPS4Y1 (ribosomal protein S4 Y-linked 1)
- SCN3A (sodium voltage-gated channel alpha subunit 3)
- SERPINA1 (serpin family A member 1)
- SET (SET nuclear proto-oncogene)
- SFN (stratifin)
- SPRY2 (sprouty RTK signaling antagonist 2)
- SRSF7 (serine and arginine rich splicing factor 7)
- STUB1 (STIP1 homology and U-box containing protein 1)
- TM4SF1 (transmembrane 4 L six family member 1)
- TPM1 (tropomyosin 1)
- TRIB3 (tribbles pseudokinase 3)
- TYRP1 (tyrosinase related protein 1)
- ZFP36L2 (ZFP36 like 2 zinc finger CCCH-type)
